Gene set: Ontogenetic Switch Positive Selection GSE135224 1
Species: Mus musculus
Database: Enrichr library RNAseq Automatic GEO Signatures Mouse
Study: GSE135224
Set type: genes differentially expressed between conditions of a GEO RNA-seq study

Up-regulated or higher (250):
Mdfic, Ap1s2, Dennd1c, Hmgn3, Ccpg1, Bhlha15, Lmo4, Ggnbp1, Ntng2, Wdr97, Ypel2, Esr1, Prkcq, H2-M3, Ppp3cc, Cd1d2, Ly86, Map2, Heatr6, Afap1, H2-Q6, Btg2, Nav2, H2-Q7, Gas7,
S1pr3, Ca13, Rapgefl1, Zfp51, Gbp9, Ccdc17, Gpr155, Frmpd1, Bcl2l1, Lrrn3, Pgap6, Shank1, Sel1l, Iglv3, Hoxb4, Iqsec2, Trim3, Gtpbp2, Ddc, AC149090.1, Prdm9, Lefty1, Abca7, Gabbr1, Ankrd33b,
AC132444.4, Gsdmd, Plpp3, Iglc3, Kansl1l, Akap12, Klf9, F13a1, Ly75, Tom1l2, Elapor2, Aph1b, Cux1, H2-DMb2, Socs5, Iglc1, Zap70, Klf4, AC133103.1, Cd1d1, Mllt3, Nuak1, Arap1, P2ry10, Cpne2,
Slamf9, H2-Q5, Grn, Fcer2a, C1galt1, Flt3l, Xbp1, Ppp1r13b, Zfp52, Man1a, Sestd1, BC037034, Il2ra, Sema5a, Cnr2, Wls, Tmem123, Zdhhc14, Psen2, Proser3, H2-Q4, Tle6, Serpini1, Ly6k, Ralgds,
Plcxd2, Capn1, Tent5a, Iglv1, Cers6, Trp53inp1, Tmem181b-ps, Gngt2, Cdyl2, Gramd1c, Gng12, Hspa12a, Gm6525, Mroh1, Lrtm2, Phka1, H2-T10, Slc34a1, Prkcg, Trim16, Tle2, Rnf123, Rgs18, Ccser2, Stambpl1,
Tmem63a, AC125149.3, Slc38a9, Siglecg, Tial1, Kalrn, Clic5, Ttc39b, Mcl1, H2-K2, Akap17b, Ltbp4, Cd40, Tax1bp1, Pnpla6, Cyp2d22, Spp1, Sgpp1, Trim7, Phf21a, Pde4a, Sec24d, Acap1, Ptpdc1, Khdrbs3, Naip5,
AB124611, Sh3rf1, Slc28a2, Rassf1, Nacc2, Ifi30, Galnt10, Sipa1l1, Rell1, AC133103.6, Ppp2r5b, B3gnt8, Rgs14, Cpeb2, B2m, Jchain, Mppe1, Nqo2, Insl6, Trp53inp2, Reep2, Sp110-ps1, Asb13, Sp100, Spns3,
Scin, Fgfr1op2, Esrra, Ighd, LHFP, Cfp, Eya1, Ca3, Ell2, Gm8752, Arl5a, Mgat5, Lmcd1, Zdhhc13, Birc2, Gramd1a, Ube2d1, Stxbp5, Synpo2, Trim2, Prag1, Nfkb2, Mprip, H2-D1, Cnp,
H2-K1, Tmem181a, Map3k19, Sp140l2, Igkv9-124, Cd74, Iglc2, H2-Aa, Golgb1, Hck, Gdi1, Parp11, Clnk, Sh3d19, H2-Q10, Unc13a, Epb41l4b, Cyth1, Sp140l1, Dnajc6, AC168977.1, Sla, Tspan17, Herc3, Cdkl1,
Nfkbie, Cd38, Gramd4, Scd1, Dpp4, Pisd-ps1, Ifi209, Kcne1, Gapt, Gm8093, Cpne3, Slc41a2, Rnf6, Mpp1, Cldn10, Nrxn2, Creb3l2, AC132444.2, Mctp2, Pcyt1b, H2-DMb1, Smpd1, Ankrd12, Hspa4l

Down-regulated or lower (250):
Slc15a3, Gm10359, Cmtm3, P4ha1, Igf1r, Fam135a, Vma22, Mrpl23, Twf2, Tceal8, Zfp512b, Igf2r, Orc1, Cops7a, Mfsd6l, Pear1, Bmyc, Plscr3, Oser1, Carmil2, Ankrd37, Zfp580, Pwwp3b, Ccne1, Klhl23,
Kdm5d, Fzd6, Mzb1, Ptprs, Plxnd1, Zdhhc2, Fubp3, Dscc1, Myo7a, Timcc, Inava, Mcm6, Sh3bgrl2, Rpa2, Zcchc3, Dennd2c, Hat1, Hmga1, Hnrnpab, Golt1b, Tpi1, Lyplal1, Plscr1, Tcf7l2, Plxnb2,
Eif2s3y, Rnase4, Pno1, Cd59b, Ccdc162, Gm12070, Fam167a, Midn, Ifngr1, Hira, Errfi1, Mcm5, Rbmxl1, Coro1c, Prim2, Xkr5, Cibar1, Dhfr, Gart, Evl, Rasd1, 2310022B05Rik, Peg12, Sufu, Ipo5,
Zfp516, Sh2d1b1, Slc25a13, Tnni2, Mcm10, Asb2, Zdhhc3, Limd2, Ldha, Tmem98, Pfkl, Atxn10, Arpp19, Eif1ax, Il5ra, Bfsp2, Ciao2a, Pccb, Igf2bp3, Chaf1a, Dut, Gas2, Marcksl1, Ddx3y, Fh1,
mt-Nd1, Tubgcp2, Igf2, Lrrc9, Shmt1, Mlf1, Ung, Cd81, Camkk1, Ptpn7, Uhrf1, Anxa6, Sh2b1, Ralb, Rxra, Klf16, Cul7, Pgam1, Sspn, Ahsg, Mcm3, Anapc11, Septin10, Rrm1, Gm12671,
Pacsin1, Tmco1, Nup93, Lig1, Pheta2, Rbbp7, Eno1, Dnmt3b, Armcx4, Colq, Cyth3, Gcat, Rbm3, Ddx19a, Rcbtb1, Uty, Ptgr1, Afp, Stxbp1, Stac2, Septin6, Lrrc59, Cdhr4, Skida1, Ptk7,
Prr5, Mthfd1, Amfr, Hsdl1, Bend5, Slc2a1, Thap12, Jup, Smad3, Adora2b, Eme1, Fen1, Bhlhe41, Pola2, Orc6, Acy3, Cryz, Zfp395, Gng5, Camk2a, Tk1, Epb41, Cotl1, Fzd10, Cdca7,
Hpse, Acsbg1, Bpifb3, Sfmbt2, Lrrc8a, Septin9, Sesn1, Gm28661, Grk3, Ppif, Ptk2, Dcakd, Eif4h, Gch1, Yes1, Lsp1, Cdc42ep4, Pald1, Alpk3, Gmfg, Pbx2, Cs, Mthfd1l, Cnot9, Arid3a,
Septin8, Pdk1, Tmem154, Mcm7, Meis1, Syce2, Cdk2ap1, Relt, H1f0, Ranbp17, Kcnmb4, 2900026A02Rik, Fbp1, Cryl1, Timm23, Prelid3b, Myo15b, Grb10, Zmynd19, Prf1, C1qc, Macroh2a2, Prdm16, Mat1a, Slc7a8,
Ppil1, Nup133, Prickle1, Rpa1, Rapgef4, Slc7a7, Id3, Zfp827, Ergic1, Fstl1, Eid2, Smo, Fbln1, Aldob, Rnf2, Lrig3, Cdc45, Clec4f, Zfp64, Sorcs2, Lax1, Hmgcs2, Ndc1, Alb, Lst1
